Gene set: CRCGN015_MCF10A.WT.HP_24H:N21
Species: Homo sapiens
Database: Harmonizome dataset Carcinogenome Chemical Perturbation Carcinogenicity Signatures
Description: DMSO perturbation at 24 h in MCF10A.WT.HP (Carcinogenome)
Set type: small molecule perturbation
Association: gene-small molecule perturbation associations by differential expression of gene following small molecule perturbation
Measurement: gene expression by L1000 assay

Increased expression (38):
- IKBKE (inhibitor of nuclear factor kappa B kinase subunit epsilon)
- COQ8A (coenzyme Q8A)
- MAP7 (microtubule associated protein 7)
- STK10 (serine/threonine kinase 10)
- MCOLN1 (mucolipin TRP cation channel 1)
- ADAM15 (ADAM metallopeptidase domain 15)
- CXCL2 (C-X-C motif chemokine ligand 2)
- C2CD2 (C2 calcium dependent domain containing 2)
- MMP1 (matrix metallopeptidase 1)
- CERK (ceramide kinase)
- ADO (2-aminoethanethiol dioxygenase)
- EMID1 (EMI domain containing 1)
- PRR7 (proline rich 7, synaptic)
- SLC25A14 (solute carrier family 25 member 14)
- ACAA1 (acetyl-CoA acyltransferase 1)
- RAB3D (RAB3D, member RAS oncogene family)
- DCHS2 (dachsous cadherin-related 2)
- HERC6 (HECT and RLD domain containing E3 ubiquitin protein ligase family member 6)
- HDAC11 (histone deacetylase 11)
- CD40LG (CD40 ligand)
- PRR11 (proline rich 11)
- KCNS1 (potassium voltage-gated channel modifier subfamily S member 1)
- TZMP1 (transition zone microprotein 1)
- SLC8B1 (solute carrier family 8 member B1)
- LY6D (lymphocyte antigen 6 family member D)
- DDX51 (DEAD-box helicase 51)
- FCMR (Fc mu receptor)
- AGPAT3 (1-acylglycerol-3-phosphate O-acyltransferase 3)
- LAIR2 (leukocyte associated immunoglobulin like receptor 2)
- MAP3K5 (mitogen-activated protein kinase kinase kinase 5)
- EPHX3 (epoxide hydrolase 3)
- PADI1 (peptidyl arginine deiminase 1)
- SLC15A2 (solute carrier family 15 member 2)
- SLC17A9 (solute carrier family 17 member 9)
- THEM6 (thioesterase superfamily member 6)
- ADPRH (ADP-ribosylarginine hydrolase)
- CD244 (CD244 molecule)
- CCDC170 (coiled-coil domain containing 170)

Decreased expression (25):
NPDC1, CHMP4B, MAP4K4, NGRN, POLR2I, VDAC1, TM9SF3, YARS2, NSDHL, DNM1L, HMG20B, OXA1L, CETN2, PCNA, FBXO7, SCYL3, ACIN1, TIMP1, NSFL1C, IL4R, SCMH1, TBCB, MSN, MOK, GARS1
